# tomelukast-222

Organism: Homo sapiens
Source: Harmonizome dataset CMAP Signatures of Differentially Expressed Genes for Small Molecules
Set type: small molecule perturbation
Association: gene-small molecule associations by differential expression of gene following small molecule perturbation
Measurement: gene expression by microarray

Increased expression (96):
ABCF2, ACACA, ADAM12, ADARB1, ADM2, AKR1C3, AQP1, ARHGEF17, ARPC4, ATF6B, BHMT, BIN1, CAPN9, CARTPT, CCHCR1, CCNT2, CDH22, CDK10, CDKL3, CDYL, CLDN15, CLK1, CNKSR1, COPZ2, CUL4A,
CXXC4, DIXDC1, DLEC1, DNAH3, DYSF, ELOB, FAM153A, FNDC3A, FUT2, GABBR2, GJB3, GNA11, GPR173, GTPBP4, H4C11, HERC3, HOXC5, IGSF9B, IL17A, INPP4A, INTS15, KLF12, KRIT1, KRT75, LGALS8,
LMF1, MAOA, MAPK8, MCOLN1, MINDY3, MINK1, MOB3B, MPZL2, MUC1, MVB12B, MYL10, PARVA, PCDHB3, PCTP, PEX11A, PFKFB2, PHLDA1, PIP, PIP5K1A, PLXNB1, PPP2R1B, PRDX2, PTGDS, PTGIR, RAPGEF3,
RBFA, RFPL2, RIOK3, RTN2, SAT1, SLC22A17, SMAD6, SPMAP2, STAU2, TBXT, TCEA2, TFDP2, TGM5, TMEM165, TOE1, TRAK1, WDR18, WWP1, YIPF4, ZNF460, ZXDC

Decreased expression (97):
BEST1, OR10C1, CYP2B7P, IGKV1D-13, SYNGR4, MYL1, ALDH2, C8B, WT1-AS, SLC7A2, POLD4, GUCY1A1, SAG, TIMM50, LMTK1, RDH5, IL18RAP, HTR3B, LOC100286895, C1orf54, FGFBP1, MGC2889, DCAF16, DYNC1I1, KIR3DL1,
OXT, SERPINB5, HOXD11, THNSL2, OR2F2, ODF1, CD83, FCHSD2, PDCD1, GDF2, TSPAN7, SH2D2A, CHRNG, DKFZP434C153, IL36RN, APOB, LIPG, FXYD1, MAGEB2, CST4, CLIP3, MMP26, ZNF654, CCR7, SLC39A2,
AK5, ASIP, PLEKHA2, JAM3, ZNF137P, DCSTAMP, HCG9, FBXO22, SLC7A7, MYOZ1, SLC6A16, PGBD5, THBS2, RBP1, HYAL3, USF2, MAFB, SCNN1G, ALPK1, MUL1, KREMEN2, ATXN8OS, MS4A6A, GLS2, COBL,
CCDC30, MAPK3, SETBP1, GDAP1, SLIT2, HUNK, CKMT2, ACVR2B, LGALS13, MTARC1, IL13, MBNL3, OVOL1, MORC3, RPS4Y1, ODAD2, GNB3, DEFB126, KCNJ2, NXPH3, ATP8B2, KCNMB3
